# Rivastigmine

Organism: Homo sapiens
Source: Harmonizome dataset DeepCoverMOA Drug Mechanisms of Action
Set type: drug perturbation
Association: gene-small molecule associations by differential expression of gene following small molecule perturbation
Measurement: protein expression by mass spectrometry

High expression (99):
- ARHGAP44 (Rho GTPase activating protein 44)
- IFIT1 (interferon induced protein with tetratricopeptide repeats 1)
- NPHP3 (nephrocystin 3)
- TTLL4 (tubulin tyrosine ligase like 4)
- BBS9 (Bardet-Biedl syndrome 9)
- KMT2B (lysine methyltransferase 2B)
- TEX15 (testis expressed 15, meiosis and synapsis associated)
- COL17A1 (collagen type XVII alpha 1 chain)
- SPTA1 (spectrin alpha, erythrocytic 1)
- PLEKHH2 (pleckstrin homology, MyTH4 and FERM domain containing H2)
- DNAH5 (dynein axonemal heavy chain 5)
- CGNL1 (cingulin like 1)
- PROSER3 (proline and serine rich 3)
- CLSPN (claspin)
- BORA (BORA aurora kinase A activator)
- LRFN3 (leucine rich repeat and fibronectin type III domain containing 3)
- KSR2 (kinase suppressor of ras 2)
- ERCC6L2 (ERCC excision repair 6 like 2)
- BCOR (BCL6 corepressor)
- FANCF (FA complementation group F)
- CCDC112 (coiled-coil domain containing 112)
- PREX1 (phosphatidylinositol-3,4,5-trisphosphate dependent Rac exchange factor 1)
- TMEM64 (transmembrane protein 64)
- CFAP57 (cilia and flagella associated protein 57)
- DOCK3 (dedicator of cytokinesis 3)
- RBX1 (ring-box 1)
- MANEAL (mannosidase endo-alpha like)
- MTSS2 (MTSS I-BAR domain containing 2)
- TFR2 (transferrin receptor 2)
- LRP12 (LDL receptor related protein 12)
- ADGRV1 (adhesion G protein-coupled receptor V1)
- NKD2 (NKD inhibitor of Wnt signaling pathway 2)
- BMP4 (bone morphogenetic protein 4)
- MYPOP (Myb related transcription factor, partner of profilin)
- PLEKHG4 (pleckstrin homology and RhoGEF domain containing G4)
- HROB (homologous recombination factor with OB-fold)
- CEMIP (cell migration inducing hyaluronidase 1)
- REEP1 (receptor accessory protein 1)
- MAGEA2 (MAGE family member A2)
- ALS2CL (ALS2 C-terminal like)
- ATXN1L (ataxin 1 like)
- FCHSD2 (FCH and double SH3 domains 2)
- CMC4 (C-X9-C motif containing 4)
- DNM1 (dynamin 1)
- ZNF865 (zinc finger protein 865)
- RNPEPL1 (arginyl aminopeptidase like 1)
- ZIC2 (Zic family zinc finger 2)
- MPZL2 (myelin protein zero like 2)
- MSX1 (msh homeobox 1)
- ALG5 (ALG5 dolichyl-phosphate beta-glucosyltransferase)
- RPS19BP1 (ribosomal protein S19 binding protein 1)
- RASSF7 (Ras association domain family member 7)
- NDUFAF6 (NADH:ubiquinone oxidoreductase complex assembly factor 6)
- TTC3 (tetratricopeptide repeat domain 3)
- TMEM160 (transmembrane protein 160)
- SLC6A8 (solute carrier family 6 member 8)
- MAP3K11 (mitogen-activated protein kinase kinase kinase 11)
- B2M (beta-2-microglobulin)
- HSPA14 (heat shock protein family A (Hsp70) member 14)
- OGG1 (8-oxoguanine DNA glycosylase)
- HMBOX1 (homeobox containing 1)
- OTX1 (orthodenticle homeobox 1)
- ASB3 (ankyrin repeat and SOCS box containing 3)
- ARSK (arylsulfatase family member K)
- ZNF124 (zinc finger protein 124)
- SEL1L3 (SEL1L family member 3)
- H3C1 (H3 clustered histone 1)
- AMMECR1L (AMMECR1 like)
- PCLO (piccolo presynaptic cytomatrix protein)
- CHST7 (carbohydrate sulfotransferase 7)
- NEIL1 (nei like DNA glycosylase 1)
- DENND3 (DENN domain containing 3)
- TCEA2 (transcription elongation factor A2)
- ZNF749 (zinc finger protein 749)
- LRP6 (LDL receptor related protein 6)
- MRPS18C (mitochondrial ribosomal protein S18C)
- CASKIN1 (CASK interacting protein 1)
- PRUNE2 (prune homolog 2 with BCH domain)
- MITD1 (microtubule interacting and trafficking domain containing 1)
- TYRO3 (TYRO3 protein tyrosine kinase)
- PTMA (prothymosin alpha)
- EVA1C (eva-1 homolog C)
- WEE1 (WEE1 G2 checkpoint kinase)
- THAP1 (THAP domain containing 1)
- F3 (coagulation factor III, tissue factor)
- LZTS1 (leucine zipper tumor suppressor 1)
- RBMXL3 (RBMX like 3)
- FASTK (Fas activated serine/threonine kinase)
- ITGB3BP (integrin subunit beta 3 binding protein)
- NEIL3 (nei like DNA glycosylase 3)
- RNF17 (ring finger protein 17)
- GPATCH2L (G-patch domain containing 2 like)
- PRELID1 (PRELI domain containing 1)
- IRF2 (interferon regulatory factor 2)
- ZDHHC12 (zDHHC palmitoyltransferase 12)
- CAB39L (calcium binding protein 39 like)
- ADISSP (adipose secreted signaling protein)
- GPN2 (GPN-loop GTPase 2)
- MCF2L (MCF.2 cell line derived transforming sequence like)

Low expression (100):
POLR2I, NIN, ZNF436, MRFAP1, BOK, GCH1, SERAC1, MYO9A, S100A2, CD58, SLC19A2, RUSC2, SZT2, UNC80, ZFPM1, LYST, LYRM1, CD82, AKIRIN2, PRR36, CLIC3, ARL5A, STK17A, DBI, PGAP1,
MT-ND4, TNFRSF10B, PML, GALT, PABIR1, INPP5J, BCORL1, ARSD, PHYKPL, TMEM179B, PGK2, CCNI, PDE2A, C1orf50, VCF1, CCS, S100A11, PTK6, USP19, FAM221A, IFNAR1, S100A14, TSKU, PEX19, PSEN1,
ZCCHC24, DPY30, DOLPP1, TBC1D32, MED31, APBA3, TPCN1, SUCO, SLX4IP, ERBB3, COX19, KCTD21, PHF1, GSTK1, HRH1, NUCB2, NLGN2, SSNA1, FTL, KLHL20, ADIRF, CIB1, TTN, CARD19, ADIPOR1,
NPHP1, PPCDC, PROS1, PFDN1, CEP63, KDM6A, SPATA2L, MCRIP1, RAB37, RNF185, AMDHD1, TMSB10, FTH1, MED29, PPP1R14C, BLOC1S1, PCDH1, RNASEL, MLLT3, ATP5PF, NAGS, ABHD3, NIPA2, DEAF1, PFDN6

Link: https://pubchem.ncbi.nlm.nih.gov/compound/77991
